Organism: Homo sapiens
Source: Enrichr library L1000 Kinase and GPCR Perturbations
Set type: genes differentially expressed after knockdown, knockout, mutation or overexpression of the named gene
Resource: https://clue.io/

Up-regulated or higher (300):
AAMP, ACADS, ACOX1, ACOXL, ACTG1, ADAM18, ADAMTSL3, ADARB2, ADGRV1, AGFG2, ANKFY1, ANKRD13C-DT, ANKRD34C, ANTXR1, AP1B1, ARHGEF11, ARHGEF12, ARHGEF26, ARL15, ARL4D, ART4, ASCL3, ATP2B3, ATP6V1G2, B3GALT5,
B4GALNT1, BAIAP2, BCL2, BIRC7, BMAL1, BMP3, BPESC1, BPY2, BUD31, C22orf46P, C5AR2, CADM3, CCDC134, CCL1, CCL25, CCNF, CCR4, CCR8, CD226, CD40LG, CD68, CDH8, CDKL1, CEP250, CERNA1,
CFAP43, CHRNB4, CMKLR1, COL4A3, CST8, CTAGE11P, CTBS, DDX19A, DDX28, DGCR11, DMC1, DNAH9, DNAJA3, DNAJC4, DNAJC6, DNPEP, DRD3, DTNB, DUOX1, EEF1AKMT2, ELAVL3, ENTPD5, ERBB3, ERC2-IT1, ERF,
ETV1, EXOC6B, FAM186A, FAM204A, FAM224A, FBXO24, FGF12, FGF22, FKBP4, FOXP3, G6PC1, GABRA3, GAL3ST4, GALR1, GATA2, GCC1, GHR, GIPR, GNG13, GNPTAB, GOLGA6A, GPR135, GPR137, GPR15, GPR157,
GPR45, GRM1, GUCA1B, H2BC13, H3-4, HABP4, HIF3A, HLCS, HTR4, HTR7, IFNA1, IFNA2, IGH, IGKV1D-8, IKZF1, IL10, IL13, IL3, IL36A, IL5, IL9R, ING2, INSL6, INTS15, ITPK1,
KCNK13, KCNN2, KCNQ1, KCNQ2, KDSR, KHK, KIAA0408, KIF15, KIF22, KIF25-AS1, KIF4A, KIR2DL4, KIR3DX1, KNL1, KRT12, KRT18, KRTAP1-3, KRTAP4-7, KTN1, LAGE3, LGALS13, LILRA1, LILRB5, LINC00837, LINC01587,
LOC100130354, LOC100130741, LOC100287483, LOC100287590, LOC79999, LRRTM2, LSM14B, LZTS1, MAGEB1, MAGEB4, MAP1LC3C, MAPK4, MAPRE3, MCOLN1, MERTK, MGC4859, MIA2, MOGAT2, MS4A4A, MT4, MTMR1, MTNR1A, MYO7A, MYT1L, NCAPH2,
NF2, NHEJ1, NR1I3, NR4A1, NR5A1, NRG2, NTN1, OGFR, OPN1SW, OPRM1, OR11A1, OR2J3, OR7A17, ORAI3, PACRG, PAK1, PARP16, PART1, PAX9, PBRM1, PCDH11Y, PDCD1LG2, PDGFB, PEX12, PHF3,
PIK3R4, PILRA, PKLR, PKNOX1, PLA2R1, PLCL2, PLPPR4, POLR2A, POU3F4, PRKAA2, PRKAG2, PRKCD, PRKCE, PRKN, PTGS2, PTPRS, PWP2, QSER1, RAB33B, RAD21L1, RAPGEFL1, RARA, RASGRF1, RAVER2, RBM12,
RBM28, RFX3, RGN, RGS12, RIN3, RNF130, RNF24, RNLS, RNPS1, RORB, RRH, RRP12, RSL1D1, SCCPDH, SESN1, SF3A1, SF3B2, SFPQ, SHOX, SIGLEC7, SIGLEC8, SIRPG, SIX5, SLC14A2, SLC20A2,
SLC22A7, SLC25A4, SLC2A4, SLC35F5, SLC4A4, SLC6A2, SLC7A5, SLCO2B1, SLITRK3, SRBD1, SRCAP, SSX3, SSX7, STEAP4, STEEP1, STMN3, TAOK3, TAS2R7, TAX1BP1, TCL6, THOC5, THRA, TIAM1, TIGD6, TKFC,
TLR8, TMED7, TMEM151B, TNFRSF8, TPT1P8, TRAIP, TRPM6, TSBP1, TSSK1B, TTC4, TTPA, TUT4, TXNRD2, USP7, VDR, VPS41, VPS53, WNT8B, WRNIP1, XPC, XRCC6, ZNF214, ZNF280B, ZNF343, ZNF41

Down-regulated or lower (300):
ABCD4, ACHE, ADAM22, ADAMTS13, ADRA1D, ALOXE3, ALX4, AMELY, ANKRD1, AP5Z1, AQP7, ARK2N, ARL2BP, ARMCX4, ARR3, ART1, ASIP, ATAD5, ATG3, ATPAF2, AVP, B3GALT1, BRD7P3, BRS3, BTF3,
BTN2A3P, BTRC, C3orf36, C6orf47, CACNA1B, CACNA1F, CACNG1, CADM4, CAPN10, CASKIN2, CCDC57, CCDC82, CCNB1, CDKL5, CDKN2A-AS1, CFAP44, CFAP70, CGGBP1, CHAT, CHRNE, CLPP, COG2, COPS7B, CPLANE2, CPLX2,
CRACDL, CRYGA, CTRC, CUZD1, CYLC1, CYP19A1, CYP2U1, DBP, DCAF1, DCAF4, DDX49, DGKE, DGKQ, DISC1, DLGAP1, DMPK, DMWD, DNMT1, DXO, EDA, EDIL3, ENTPD7, ENTREP2, EPB41L4A, ETV3,
EXOSC2, EZH1, FAAP100, FAM120C, FAM13B, FBXW10B, FGF6, FLAD1, FLJ11710, GAD2, GAN, GARNL3, GBX1, GJA9, GLP1R, GLRX3, GMEB1, GNAT1, GNRH1, GOLT1B, GPR37L1, GPX5, GRIN1, GRIP1, GUCY1B2,
GUCY2D, H2BC15, HAP1, HAUS5, HNF1A, HNRNPD, HOXB1, HRH3, HTR1D, HTR7P1, HYDIN, IAPP, IGHG1, INS, INSRR, IRF3, ITGB1, JAK3, KCNA2, KCNC3, KCNQ4, KDM4C, KIAA1661, KIF24, KPNA4,
KRT19P2, KRT37, KXD1, LENEP, LFNG, LHX5, LIMK1, LIMS2, LINC03124, LLPH, LMX1B, LOC100131510, LOC100131532, LOC100131825, LOC100506162, LPL, LRP10, LZTR1, MAGEL2, MAL, MAPKAPK5-AS1, MAU2, MBD3, MC3R, MED9,
MGAT5, MGC2752, MIER2, MLL4, MOS, MRNIP, MRPS12, MRTFA, MTNR1B, MTOR, MTRF1, MXD4, MYCNOS, MYH15, MYL10, MYO7B, N4BP2L2-IT2, NDUFAF5, NFKBIL1, NFYB, NOS1, NR2C1, NRL, NTN3, OCLM,
OMP, OR12D2, OR2H2, OSGIN2, P2RX6, PAK4, PAPOLG, PAX4, PCDHB1, PDC, PDE1C, PDZD7, PHLDB1, PIDD1, PIGC, PIN1P1, PIWIL2, PLA2G2F, PLEKHG3, PLSCR2, POU3F3, POU6F1, PPIA, PPY2P, PRDM11,
PRR34, PRRG2, PSMC5, PUS7L, PVT1, PYGO1, QPCTL, RAD17, RAX, RECQL5, RFXAP, RGS6, RHBDF2, RLBP1, RPA4, RPL23A, RPL30, RPL41, RPL5, RPL7, RPL7A, RPLP0, RPS18, RPS28, RPS4X,
RRAGB, RRP1B, RSPH6A, RXFP3, RYR3, S100A5, SAA3P, SCN4A, SCNM1, SEMA7A, SGK2, SLC12A4, SLC22A14, SLC25A42, SLC49A3, SLC5A4, SLC5A5, SLC66A1, SLC66A3, SMAD3, SMAD5-AS1, SMAD9, SNORA21, SP2, SPAG11A,
SPHK2, SPIN2A, ST8SIA2, STK38, STRAP, SUGP2, SYDE1, TAF9, TARDBP, TBC1D22B, TBL1Y, TEX15, TIMELESS, TIMM50, TJAP1, TMC7, TMEM161A, TNR, TRGV5, TRIM46, TRIM48, TRIP11, TSPAN2, TSSK2, TUB,
TUBG1, TULP1, ULBP1, WASHC4, WNT6, YWHAH-AS1, ZCCHC4, ZKSCAN3, ZNF142, ZNF224, ZNF235, ZNF324, ZNF324B, ZNF362, ZNF408, ZNF442, ZNF460, ZNF473, ZNF480, ZNF771, ZNF787, ZNF79, ZNF8, ZNF814, ZXDB

Set: TYK2 knockdown 96h HCC515
